Organism: Homo sapiens
Source: Harmonizome dataset NIBR DRUG-seq U2OS MoA Box Gene Expression Profiles
Set type: drug perturbation
Association: gene-drug perturbation associations by differential expression of gene following drug perturbation
Measurement: gene expression by RNA-seq

Increased expression (42):
- PPDPF (pancreatic progenitor cell differentiation and proliferation factor)
- BUD31 (BUD31 spliceosome associated protein)
- RPS28 (ribosomal protein S28)
- CST3 (cystatin C)
- UBB (ubiquitin B)
- DCXR (dicarbonyl and L-xylulose reductase)
- MRPS11 (mitochondrial ribosomal protein S11)
- GAPDH (glyceraldehyde-3-phosphate dehydrogenase)
- RPLP2 (ribosomal protein lateral stalk subunit P2)
- RPS5 (ribosomal protein S5)
- LGALS1 (galectin 1)
- NDUFA3 (NADH:ubiquinone oxidoreductase subunit A3)
- EIF5AL1 (eukaryotic translation initiation factor 5A like 1)
- RPS15 (ribosomal protein S15)
- TPM2 (tropomyosin 2)
- RPL18 (ribosomal protein L18)
- RPL37A (ribosomal protein L37a)
- VPS28 (VPS28 subunit of ESCRT-I)
- C5orf46 (chromosome 5 open reading frame 46)
- PELP1 (proline, glutamate and leucine rich protein 1)
- MYL12B (myosin light chain 12B)
- C19orf33 (chromosome 19 open reading frame 33)
- ATP5MF (ATP synthase membrane subunit f)
- PSMC3 (proteasome 26S subunit, ATPase 3)
- SNRPB (small nuclear ribonucleoprotein polypeptides B and B1)
- RPS29 (ribosomal protein S29)
- KRT17 (keratin 17)
- DPM3 (dolichyl-phosphate mannosyltransferase subunit 3, regulatory)
- LSM7 (LSM7 homolog, U6 small nuclear RNA and mRNA degradation associated)
- RABAC1 (Rab acceptor 1)
- ASPSCR1 (ASPSCR1 tether for SLC2A4, UBX domain containing)
- NDUFB10 (NADH:ubiquinone oxidoreductase subunit B10)
- HSPB1 (heat shock protein family B (small) member 1)
- RPS21 (ribosomal protein S21)
- POLR2L (RNA polymerase II, I and III subunit L)
- SF3B6 (splicing factor 3b subunit 6)
- RUVBL2 (RuvB like AAA ATPase 2)
- NDUFA2 (NADH:ubiquinone oxidoreductase subunit A2)
- TRNAU1AP (tRNA selenocysteine 1 associated protein 1)
- GAMT (guanidinoacetate N-methyltransferase)
- BOP1 (BOP1 ribosomal biogenesis factor)
- FES (FES proto-oncogene, tyrosine kinase)

Decreased expression (90):
- BPTF (bromodomain PHD finger transcription factor)
- PCYOX1 (prenylcysteine oxidase 1)
- CEBPD (CCAAT enhancer binding protein delta)
- ACACA (acetyl-CoA carboxylase alpha)
- YBX3 (Y-box binding protein 3)
- ADH5 (alcohol dehydrogenase 5 (class III), chi polypeptide)
- ZNF22 (zinc finger protein 22)
- ADAMTS12 (ADAM metallopeptidase with thrombospondin type 1 motif 12)
- UPF2 (UPF2 regulator of nonsense mediated mRNA decay)
- AP2B1 (adaptor related protein complex 2 subunit beta 1)
- ATP6V1D (ATPase H+ transporting V1 subunit D)
- PLEKHG4B (pleckstrin homology and RhoGEF domain containing G4B)
- FBXO11 (F-box protein 11)
- ARHGAP21 (Rho GTPase activating protein 21)
- NAXD (NAD(P)HX dehydratase)
- CDC42EP3 (CDC42 effector protein 3)
- RPL12 (ribosomal protein L12)
- ANXA10 (annexin A10)
- VDAC3 (voltage dependent anion channel 3)
- CYB5A (cytochrome b5 type A)
- SYNGAP1 (synaptic Ras GTPase activating protein 1)
- VAMP7 (vesicle associated membrane protein 7)
- BTBD10 (BTB domain containing 10)
- STAM (signal transducing adaptor molecule)
- PRPS2 (phosphoribosyl pyrophosphate synthetase 2)
- FOSL1 (FOS like 1, AP-1 transcription factor subunit)
- MLLT11 (MLLT11 transcription factor 7 cofactor)
- CMC4 (C-X9-C motif containing 4)
- RAB27A (RAB27A, member RAS oncogene family)
- INO80C (INO80 complex subunit C)
- ANO2 (anoctamin 2)
- NUFIP2 (nuclear FMR1 interacting protein 2)
- TCTN2 (tectonic family member 2)
- LAPTM4A (lysosomal protein transmembrane 4 alpha)
- TUBB6 (tubulin beta 6 class V)
- SLAIN2 (SLAIN family member 2)
- TMEM14B (transmembrane protein 14B)
- GABARAP (GABA type A receptor-associated protein)
- LCLAT1 (lysocardiolipin acyltransferase 1)
- TMEM87B (transmembrane protein 87B)
- CCNO (cyclin O)
- PRR14L (proline rich 14 like)
- PDZD11 (PDZ domain containing 11)
- NCBP2AS2 (NCBP2 antisense 2 (head to head))
- HMGN1 (high mobility group nucleosome binding domain 1)
- CRLS1 (cardiolipin synthase 1)
- ARPC2 (actin related protein 2/3 complex subunit 2)
- SH2B3 (SH2B adaptor protein 3)
- AGPAT5 (1-acylglycerol-3-phosphate O-acyltransferase 5)
- PLEKHO2 (pleckstrin homology domain containing O2)
- DCBLD2 (discoidin, CUB and LCCL domain containing 2)
- SLC25A4 (solute carrier family 25 member 4)
- FBXW7 (F-box and WD repeat domain containing 7)
- LMAN2L (lectin, mannose binding 2 like)
- ASPHD2 (aspartate beta-hydroxylase domain containing 2)
- NOP58 (NOP58 ribonucleoprotein)
- FYRD1 (FYRN and FYRC domains INO80 complex interactor 1)
- APPL1 (adaptor protein, phosphotyrosine interacting with PH domain and leucine zipper 1)
- SAP30L (SAP30 like)
- ENDOG (endonuclease G)
- DUSP12 (dual specificity phosphatase 12)
- RCAN3 (regulator of calcineurin 3)
- EEF1B2 (eukaryotic translation elongation factor 1 beta 2)
- PDS5B (PDS5 cohesin associated factor B)
- CDCA7 (cell division cycle associated 7)
- STMP1 (short transmembrane mitochondrial protein 1)
- OGA (O-GlcNAcase)
- CLPTM1L (CLPTM1 like)
- ACTL6A (actin like 6A)
- DNAJC19 (DnaJ heat shock protein family (Hsp40) member C19)
- PCLO (piccolo presynaptic cytomatrix protein)
- SMYD2 (SET and MYND domain containing 2)
- AIF1L (allograft inflammatory factor 1 like)
- VTI1B (vesicle transport through interaction with t-SNAREs 1B)
- PEBP1 (phosphatidylethanolamine binding protein 1)
- ARMC8 (armadillo repeat containing 8)
- OSBPL10 (oxysterol binding protein like 10)
- EIF1 (eukaryotic translation initiation factor 1)
- TSPAN5 (tetraspanin 5)
- DHTKD1 (dehydrogenase E1 and transketolase domain containing 1)
- CHMP4C (charged multivesicular body protein 4C)
- PRAG1 (PEAK1 related, kinase-activating pseudokinase 1)
- BEX2 (brain expressed X-linked 2)
- COIL (coilin)
- YY1 (YY1 transcription factor)
- CHCHD4 (coiled-coil-helix-coiled-coil-helix domain containing 4)
- MRFAP1 (Morf4 family associated protein 1)
- CELF1 (CUGBP Elav-like family member 1)
- TTI1 (TELO2 interacting protein 1)
- ZNF219 (zinc finger protein 219)

Gene set: BA-88-HT15_0.01uM
Dose=0.01uM, Xmu-MP-1, MST1/2 inhibitor targeting STK3, STK4 (Novartis, 121499143)
Link: https://pubchem.ncbi.nlm.nih.gov/compound/121499143
